Organism: Homo sapiens
Source: Harmonizome dataset LINCS L1000 CMAP Signatures of Differentially Expressed Genes for Small Molecules
Set type: small molecule perturbation
Association: gene-small molecule associations by differential expression of gene following small molecule perturbation
Measurement: gene expression by L1000 assay

Increased expression (61):
A2M, ACP3, AKAP7, ALDH1A3, APOD, AQP4, CA12, CD99, CHI3L2, CHPT1, CKAP4, CTSH, CXCL8, DDX3Y, DSP, E2F2, ECI2, EGR1, EGR3, EIF1AY, EMP1, ENC1, ENDOD1, FABP7, FEZ2,
FOXG1, GDF15, GYPC, H1-2, HMGA2, HSDL2, IGFBP6, IMPA2, KDM5D, MBP, MED24, NES, NKX3-1, NQO1, NT5DC2, NUDT11, PECR, PLPP3, PLTP, POLE2, PSMD3, RARRES1, RCAN1, RGS2, RPS4Y1,
SELENOP, SEPTIN6, SERPINB13, SLC11A2, SLC4A4, SORD, TMEM100, TNFSF10, TSKU, TUBB, TWF1

Decreased expression (55):
- SULF1 (sulfatase 1)
- DKK3 (dickkopf Wnt signaling pathway inhibitor 3)
- ECM1 (extracellular matrix protein 1)
- PROM1 (prominin 1)
- G3BP1 (G3BP stress granule assembly factor 1)
- CLC (Charcot-Leyden crystal galectin)
- COL11A1 (collagen type XI alpha 1 chain)
- SPINK1 (serine peptidase inhibitor Kazal type 1)
- CLU (clusterin)
- PHLDA1 (pleckstrin homology like domain family A member 1)
- ALCAM (activated leukocyte cell adhesion molecule)
- MT1F (metallothionein 1F)
- SEPHS1 (selenophosphate synthetase 1)
- ADD3 (adducin 3)
- ID1 (inhibitor of DNA binding 1)
- PPP1R3C (protein phosphatase 1 regulatory subunit 3C)
- RPA3 (replication protein A3)
- SLC38A2 (solute carrier family 38 member 2)
- MME (membrane metalloendopeptidase)
- H4C3 (H4 clustered histone 3)
- MYBL1 (MYB proto-oncogene like 1)
- ACAT2 (acetyl-CoA acetyltransferase 2)
- PLEKHM1 (pleckstrin homology and RUN domain containing M1)
- CHN1 (chimerin 1)
- CREB1 (cAMP responsive element binding protein 1)
- GLIPR1 (GLI pathogenesis related 1)
- TES (testin LIM domain protein)
- MT1M (metallothionein 1M)
- ZNF721 (zinc finger protein 721)
- XIST (X inactive specific transcript)
- HSPH1 (heat shock protein family H (Hsp110) member 1)
- LRRC15 (leucine rich repeat containing 15)
- POSTN (periostin)
- TSPYL5 (TSPY like 5)
- GUCY1A1 (guanylate cyclase 1 soluble subunit alpha 1)
- COL8A2 (collagen type VIII alpha 2 chain)
- HTATIP2 (HIV-1 Tat interactive protein 2)
- PTPRK (protein tyrosine phosphatase receptor type K)
- FOS (Fos proto-oncogene, AP-1 transcription factor subunit)
- KRT7 (keratin 7)
- ASPN (asporin)
- COL10A1 (collagen type X alpha 1 chain)
- MZT2B (mitotic spindle organizing protein 2B)
- CAV1 (caveolin 1)
- 1060P11.3
- ADIRF (adipogenesis regulatory factor)
- MMP3 (matrix metallopeptidase 3)
- TST (thiosulfate sulfurtransferase)
- SLC38A1 (solute carrier family 38 member 1)
- VCAN (versican)
- CTBP2 (C-terminal binding protein 2)
- BRCA1 (BRCA1 DNA repair associated)
- CPE (carboxypeptidase E)
- NMRK1 (nicotinamide riboside kinase 1)
- ICAM2 (intercellular adhesion molecule 2)

Gene set: BRD-A60245366_AS-601245_MCF7_3_h_1.11_um
